Organism: Homo sapiens
Source: Enrichr library Old CMAP
Set type: genes differentially expressed after treatment with a drug or compound
Resource: http://www.broadinstitute.org/cmap/

Up-regulated or higher (100):
- APOD (apolipoprotein D)
- TIMELESS (timeless circadian regulator)
- SLC7A9 (solute carrier family 7 member 9)
- PDE4DIP (phosphodiesterase 4D interacting protein)
- MRNIP (MRN complex interacting protein)
- WNT2 (Wnt family member 2)
- HERC5 (HECT and RLD domain containing E3 ubiquitin protein ligase 5)
- IFITM1 (interferon induced transmembrane protein 1)
- FAM169A (family with sequence similarity 169 member A)
- ABLIM1 (actin binding LIM protein 1)
- CCL13 (C-C motif chemokine ligand 13)
- RIGI (RNA sensor RIG-I)
- MIR9-1HG (MIR9-1 host gene)
- BTF3P11 (basic transcription factor 3 pseudogene 11)
- ENPP1 (ectonucleotide pyrophosphatase/phosphodiesterase 1)
- FAIM2 (Fas apoptotic inhibitory molecule 2)
- SCN10A (sodium voltage-gated channel alpha subunit 10)
- HAB1
- LPAR1 (lysophosphatidic acid receptor 1)
- KRT81 (keratin 81)
- CSNK1E (casein kinase 1 epsilon)
- UBE3A (ubiquitin protein ligase E3A)
- NFKB2 (nuclear factor kappa B subunit 2)
- TRPV1 (transient receptor potential cation channel subfamily V member 1)
- ALOX5 (arachidonate 5-lipoxygenase)
- RASAL2 (RAS protein activator like 2)
- GPATCH4 (G-patch domain containing 4 (gene/pseudogene))
- SLC28A1 (solute carrier family 28 member 1)
- ZNF646 (zinc finger protein 646)
- IFIT5 (interferon induced protein with tetratricopeptide repeats 5)
- OSGIN2 (oxidative stress induced growth inhibitor family member 2)
- CACNG1 (calcium voltage-gated channel auxiliary subunit gamma 1)
- MAPK8IP3 (mitogen-activated protein kinase 8 interacting protein 3)
- NUP214 (nucleoporin 214)
- GPX2 (glutathione peroxidase 2)
- CXCL10 (C-X-C motif chemokine ligand 10)
- DPY19L1P1 (DPY19L1 pseudogene 1)
- KLK1 (kallikrein 1)
- POSTN (periostin)
- ICAM5 (intercellular adhesion molecule 5)
- MX1 (MX dynamin like GTPase 1)
- SLC22A5 (solute carrier family 22 member 5)
- ELK1 (ETS transcription factor ELK1)
- ISG15 (ISG15 ubiquitin like modifier)
- TCF3 (transcription factor 3)
- KIF1C (kinesin family member 1C)
- MOBP (myelin associated oligodendrocyte basic protein)
- TBX5 (T-box transcription factor 5)
- ATP2B4 (ATPase plasma membrane Ca2+ transporting 4)
- PPFIA4 (PPFI scaffold protein A4)
- IFI44L (interferon induced protein 44 like)
- IRF4 (interferon regulatory factor 4)
- MBOAT2 (membrane bound glycerophospholipid O-acyltransferase 2)
- CCDC71 (coiled-coil domain containing 71)
- PTGIS (prostaglandin I2 synthase)
- OAS2 (2'-5'-oligoadenylate synthetase 2)
- RHO (rhodopsin)
- DRC4 (dynein regulatory complex subunit 4)
- OAS3 (2'-5'-oligoadenylate synthetase 3)
- BCAS4 (breast carcinoma amplified sequence 4)
- TAF6L (TATA-box binding protein associated factor 6 like)
- ZBTB20 (zinc finger and BTB domain containing 20)
- P2RX5 (purinergic receptor P2X 5)
- MED25 (mediator complex subunit 25)
- ACVRL1 (activin A receptor like type 1)
- SLC4A4 (solute carrier family 4 member 4)
- IFI44 (interferon induced protein 44)
- GLP1R (glucagon like peptide 1 receptor)
- CXCL6 (C-X-C motif chemokine ligand 6)
- KCNK1 (potassium two pore domain channel subfamily K member 1)
- OASL (2'-5'-oligoadenylate synthetase like)
- IFIT3 (interferon induced protein with tetratricopeptide repeats 3)
- PMFBP1 (polyamine modulated factor 1 binding protein 1)
- TRPM8 (transient receptor potential cation channel subfamily M member 8)
- SHB (SH2 domain containing adaptor protein B)
- BAAT (bile acid-CoA:amino acid N-acyltransferase)
- KRT32 (keratin 32)
- ITGB8 (integrin subunit beta 8)
- NOD2 (nucleotide binding oligomerization domain containing 2)
- TMCC2 (transmembrane and coiled-coil domain family 2)
- TRAF5 (TNF receptor associated factor 5)
- IFIT1 (interferon induced protein with tetratricopeptide repeats 1)
- H2AC14 (H2A clustered histone 14)
- DDX28 (DEAD-box helicase 28)
- HOXA3 (homeobox A3)
- IFIT2 (interferon induced protein with tetratricopeptide repeats 2)
- SLC16A5 (solute carrier family 16 member 5)
- CTNNA1 (catenin alpha 1)
- WNT16 (Wnt family member 16)
- RASGRF1 (Ras protein specific guanine nucleotide releasing factor 1)
- MX2 (MX dynamin like GTPase 2)
- LAMP1 (lysosome associated membrane protein 1)
- INHBA (inhibin subunit beta A)
- PLSCR1 (phospholipid scramblase 1)
- PAFAH2 (platelet activating factor acetylhydrolase 2)
- SLC26A10P (solute carrier family 26 member 10, pseudogene)
- NPPA (natriuretic peptide A)
- KLHL36 (kelch like family member 36)
- CCL8 (C-C motif chemokine ligand 8)
- ZNF440 (zinc finger protein 440)

Down-regulated or lower (100):
DGCR11, ZSCAN31, SLC20A2, MVD, WDR33, TIMM50, TMOD3, PFN2, CRELD1, VLDLR, EXD3, DDX6, PSAT1, JAM3, ATAT1, CTH, INHBE, OR7E156P, MYO15A, ZHX2, SURF2, DBF4B, SLC7A2, LOC100288640, THRAP3,
LOC100286972, RETN, PLCB3, RPL23AP32, SLC7A5, TNFSF14, SHPK, FAM204A, ORM1, ZNF695, ZNF668, LRFN4, BCAS3, PARG, PPP1R3C, AP1G2, BATF3, SLC3A2, STARD8, TPST1, GIPC1, CYP2R1, DYNC2H1, IGLL3P, IFT56,
ZNF8, ERCC6, TRAF1, CDR2L, TUBB2A, GNG3, KCNS1, RUSC2, CCL20, FMOD, TCN1, NOL10, MRTFB, SLC38A12, ANKH, ASNS, ZNF428, MON1B, SUGP1, IFT81, KCNK5, PCK2, AGPAT3, AMT, MAGEF1,
PTPRS, CRY2, EXOSC1, CBX4, DDN, ACP6, AIRIM, KIAA0319L, TRHDE, ZNF137P, HYAL3, CD1C, GCH1, CPA4, WDR62, CHAC1, RBBP5, PCOLCE2, RPP25, LAMB3, AGT, CARD9, VSIG10, RAD54L2, DKFZP547G183

Set: wortmannin-6202
